Organism: Homo sapiens
Source: Enrichr library LINCS L1000 Chem Pert
Set type: genes differentially expressed after treatment with a drug or compound
Resource: https://clue.io/

Up-regulated or higher (57):
- AAGAB (alpha and gamma adaptin binding protein)
- APEH (acylaminoacyl-peptide hydrolase)
- APOA1 (apolipoprotein A1)
- ARHGAP28 (Rho GTPase activating protein 28)
- ATP6V0C (ATPase H+ transporting V0 subunit c)
- BEX4 (brain expressed X-linked 4)
- CBFA2T2 (CBFA2/RUNX1 partner transcriptional co-repressor 2)
- CLCNKB (chloride voltage-gated channel Kb)
- CTRB2 (chymotrypsinogen B2)
- DAPK1 (death associated protein kinase 1)
- DR1 (down-regulator of transcription 1)
- DTNA (dystrobrevin alpha)
- DTX2 (deltex E3 ubiquitin ligase 2)
- ECPAS (Ecm29 proteasome adaptor and scaffold)
- EXT1 (exostosin glycosyltransferase 1)
- GAPDH (glyceraldehyde-3-phosphate dehydrogenase)
- GNL3L (G protein nucleolar 3 like)
- HTR5A (5-hydroxytryptamine receptor 5A)
- IFNA14 (interferon alpha 14)
- IMPG1 (interphotoreceptor matrix proteoglycan 1)
- INO80B (INO80 complex subunit B)
- ITIH3 (inter-alpha-trypsin inhibitor heavy chain 3)
- ITPR1 (inositol 1,4,5-trisphosphate receptor type 1)
- KAT7 (lysine acetyltransferase 7)
- KDM4A (lysine demethylase 4A)
- KHDRBS3 (KH RNA binding domain containing, signal transduction associated 3)
- KIAA0319L (KIAA0319 like)
- KIF17 (kinesin family member 17)
- L1CAM (L1 cell adhesion molecule)
- LMO4 (LIM domain only 4)
- LOX (lysyl oxidase)
- MPP3 (MAGUK p55 scaffold protein 3)
- MVB12B (multivesicular body subunit 12B)
- NOX4 (NADPH oxidase 4)
- NPEPL1 (aminopeptidase like 1)
- OSBPL7 (oxysterol binding protein like 7)
- OTOF (otoferlin)
- PATJ (PATJ crumbs cell polarity complex component)
- PCLAF (PCNA clamp associated factor)
- PIGF (phosphatidylinositol glycan anchor biosynthesis class F)
- PLSCR2 (phospholipid scramblase 2)
- PLXDC1 (plexin domain containing 1)
- PRKCI (protein kinase C iota)
- PRR5 (proline rich 5)
- REEP4 (receptor accessory protein 4)
- SHTN1 (shootin 1)
- SIGLEC8 (sialic acid binding Ig like lectin 8)
- SLC29A1 (solute carrier family 29 member 1 (Augustine blood group))
- SNHG20 (small nucleolar RNA host gene 20)
- SPICE1 (spindle and centriole associated protein 1)
- TAPBPL (TAP binding protein like)
- TBC1D1 (TBC1 domain family member 1)
- TCF12 (transcription factor 12)
- TM2D3 (TM2 domain containing 3)
- VIPAS39 (VPS33B interacting protein, apical-basolateral polarity regulator, spe-39 homolog)
- WFDC8 (WAP four-disulfide core domain 8)
- ZFAND5 (zinc finger AN1-type containing 5)

Down-regulated or lower (77):
- PIN1 (peptidylprolyl cis/trans isomerase, NIMA-interacting 1)
- BACE2 (beta-secretase 2)
- DSCR4 (Down syndrome critical region 4)
- ITGAE (integrin subunit alpha E)
- DPYD (dihydropyrimidine dehydrogenase)
- HCG4 (HLA complex group 4)
- RETREG2 (reticulophagy regulator family member 2)
- HHEX (hematopoietically expressed homeobox)
- CD207 (CD207 molecule)
- BMP7 (bone morphogenetic protein 7)
- CDK19 (cyclin dependent kinase 19)
- EPB41L1 (erythrocyte membrane protein band 4.1 like 1)
- ABCG4 (ATP binding cassette subfamily G member 4)
- IGHM (immunoglobulin heavy constant mu)
- COPS7A (COP9 signalosome subunit 7A)
- FGFR2 (fibroblast growth factor receptor 2)
- BRD4 (bromodomain containing 4)
- GAR1 (GAR1 ribonucleoprotein)
- MRPS16 (mitochondrial ribosomal protein S16)
- ARRB2 (arrestin beta 2)
- TSPAN6 (tetraspanin 6)
- NR2F6 (nuclear receptor subfamily 2 group F member 6)
- H2AC11 (H2A clustered histone 11)
- TRAPPC11 (trafficking protein particle complex subunit 11)
- ESRRA (estrogen related receptor alpha)
- CMPK1 (cytidine/uridine monophosphate kinase 1)
- LSR (lipolysis stimulated lipoprotein receptor)
- DHRS2 (dehydrogenase/reductase 2)
- GNG11 (G protein subunit gamma 11)
- DOCK6 (dedicator of cytokinesis 6)
- ZSCAN5A (zinc finger and SCAN domain containing 5A)
- ALMS1 (ALMS1 centrosome and basal body associated protein)
- CIRBP (cold inducible RNA binding protein)
- CRY2 (cryptochrome circadian regulator 2)
- APC2 (APC regulator of Wnt signaling pathway 2)
- BHMT2 (betaine--homocysteine S-methyltransferase 2)
- PTK2B (protein tyrosine kinase 2 beta)
- ATPAF2 (ATP synthase mitochondrial F1 complex assembly factor 2)
- ZNHIT6 (zinc finger HIT-type containing 6)
- BMP2K (BMP2 inducible kinase)
- ARFIP2 (ARF interacting protein 2)
- CEP83 (centrosomal protein 83)
- CTNND1 (catenin delta 1)
- TPD52L2 (TPD52 like 2)
- PRKACA (protein kinase cAMP-activated catalytic subunit alpha)
- INPP1 (inositol polyphosphate-1-phosphatase)
- CPNE3 (copine 3)
- SMARCA4 (SWI/SNF related BAF chromatin remodeling complex subunit ATPase 4)
- CIB2 (calcium and integrin binding family member 2)
- PRB1 (proline rich protein BstNI subfamily 1)
- ZSWIM1 (zinc finger SWIM-type containing 1)
- GFI1B (growth factor independent 1B transcriptional repressor)
- ZNHIT2 (zinc finger HIT-type containing 2)
- PVRIG (PVR related immunoglobulin domain containing)
- RAI14 (retinoic acid induced 14)
- CDT1 (chromatin licensing and DNA replication factor 1)
- ARL4C (ARF like GTPase 4C)
- PPIL2 (peptidylprolyl isomerase like 2)
- CASP2 (caspase 2)
- ADRB2 (adrenoceptor beta 2)
- CGREF1 (cell growth regulator with EF-hand domain 1)
- COL8A1 (collagen type VIII alpha 1 chain)
- ZNF586 (zinc finger protein 586)
- TSEN2 (tRNA splicing endonuclease subunit 2)
- CISD1 (CDGSH iron sulfur domain 1)
- DENR (density regulated re-initiation and release factor)
- CENPM (centromere protein M)
- ZNF783 (zinc finger protein 783)
- GHITM (growth hormone inducible transmembrane protein)
- DNAJC4 (DnaJ heat shock protein family (Hsp40) member C4)
- PLXND1 (plexin D1)
- TICAM1 (TIR domain containing adaptor molecule 1)
- DNAH17 (dynein axonemal heavy chain 17)
- PTGS1 (prostaglandin-endoperoxide synthase 1)
- SLC25A14 (solute carrier family 25 member 14)
- PSMC6 (proteasome 26S subunit, ATPase 6)
- HADHB (hydroxyacyl-CoA dehydrogenase trifunctional multienzyme complex subunit beta)

Gene set: CPC007 PC3 24H-BRD-K85275009-10.0
